Organism: Homo sapiens
Source: Harmonizome dataset Carcinogenome Chemical Perturbation Carcinogenicity Signatures
Set type: small molecule perturbation
Association: gene-small molecule perturbation associations by differential expression of gene following small molecule perturbation
Measurement: gene expression by L1000 assay

Increased expression (1000):
STIMATE, CARMIL1, NOTCH1, DGKB, LPAR2, GPR6, JPH3, NR1H2, RRS1, KCNIP2, INPP4B, SYK, POU3F4, COL4A1, LILRA5, GRIK4, LYN, RGS9BP, GABRD, SLITRK2, KAT6A, RGS14, TRIM11, LBX1, FCHO1,
FN3K, ZBP1, HOXD12, CDX4, PPIAL4H, FAM90A1, CIAO3, MAPK4, PHKA1, PRDM9, PHKG2, BCO1, SOX30, ADGRE2, SPACA1, INSRR, GHR, HTR1E, HMHB1, GPR25, WRNIP1, COQ8B, KRT24, HTR6, ABCC9,
CYSLTR1, GRIA4, FBXL8, KIT, SLC18A3, GRM6, GRIN2D, CBR3, HES2, ADGRB3, GPR85, MTNAP1, ATP1B4, EEF1AKMT4-ECE2, BACE2, FAM204A, HSFX2, FOXE3, GSC2, NACA2, TREH, DRD1, TEF, DGKE, EPHB1,
NMUR1, ASIC3, NFKB2, NDST3, PDE11A, FOXD3, AANAT, ADCYAP1R1, P2RX3, ST3GAL5, KIF26B, SLC52A1, GPR68, GUCA1B, CCDC82, ENTPD2, IRGC, NTN3, ADCY10, FAT2, KRT3, DNM1, SPATA31C1, LOXL1, GPR176,
HUNK, CAPN1, ASCL2, TAS2R3, OR3A2, NOX3, DCX, KDM4D, CNKSR2, RAPGEF1, MEF2C, IKBKE, PAPOLB, AVPR2, WNT1, FGF8, MRLN, ACOXL, TRPC7, MROH9, RAB40A, DCAF13, RXFP3, MC3R, SLC9A2,
PCDHGA11, IL1B, OR2J3, HCRTR1, TAC4, OR2B2, APBB1IP, PRKN, IMPG1, MLLT1, CRB1, WDR7, ETV3, MINDY1, XCR1, MCHR1, NEU2, CPLX2, P2RX1, KCNAB3, PIWIL2, TRIM46, MMP23B, G6PC2, C5AR2,
SH3BP5, AGAP2, OR7C1, DRD3, OR1D4, CLDN14, SHH, GRIN2B, PHYHIP, PTTG2, MSRA, OPN1SW, IFNA6, LCOR, KCNV2, STMN3, ELOA2, CMA1, TRPC5, CFAP46, SLC25A30, KLK15, TNFRSF10C, SCN2B, NANOS3,
GPR173, DFFB, CDH20, CATSPERH, TAS2R9, H4C7, CT55, PRDM5, GMEB1, ETV1, CCT8L2, PRKCG, FOXD2, TAAR2, AGO4, BRDT, IKZF4, NPHS1, VPS9D1, NEUROG3, PNKP, ADGRF1, GNAT3, TRANK1, WDR25,
PBOV1, SOX1, TCF15, KCND2, MGAM2, CDK5R2, EFNA2, DNTT, GTPBP10, SEC14L4, TSC22D3, KCNJ9, CCDC134, SCIN, TRHR, FBXO24, CRX, AKAP4, TMEM223, AVPR1A, ZIC4, CHRND, ANGPT4, PRDM16, ZNF613,
ANKRD7, ATP2B3, SLC6A11, MAPK11, PLSCR2, ADGRE3, FAM110D, ADRA1B, SCRT1, PIWIL1, FHL5, LIMD2, TULP1, GOLGA6B, RGL4, SSTR1, FGF17, CATSPERG, GLRA1, ANKS1B, FRRS1L, KIAA1549L, NDUFAF5, DLX6, HTR7,
SAMD4B, GLI2, GSTZ1, SNTG2, OR2F2, TRPM8, PPIL6, ADAM20, PCDHGC3, IFNA8, DMTF1, SH2D3C, GP5, HOXA10, KCND1, BSN, CLCN1, SLC28A2, GNAI1, NPFF, ARC, GSG1, NDP, LRRTM2, FAM246A,
MCPH1, PPEF2, FASLG, MAGEB3, TNP2, GJA9, EVC, ETV2, GJA5, RCVRN, ZNF225, FSCN2, MMP25, PTGS2, GHSR, BRSK2, COL14A1, ESR2, IDUA, SH2B2, SLC8B1, OR10H2, NOVA2, LCN2, ANO1,
PGK2, DDX4, VSTM4, KIF24, CCDC144A, OR11A1, PITPNM3, TGFB3, TRIM49B, HSD17B1, ATXN7L1, TAS2R13, ANKRD34C, KIAA0040, NRDE2, LINC02854, E2F2, GNAT1, BTK, CABP2, KRTAP2-3, AIRE, DOK3, RAD21L1, AMELY,
AGBL3, WNT7A, JAK3, TRPC3, HOXA7, S1PR5, KMT2D, STK10, KCNJ14, LINC02210-CRHR1, ST8SIA3, DYNLT3, OR1G1, HS3ST3B1, ACTL7B, PSPN, COL19A1, CD22, SPI1, DYRK1B, QPCTL, BUB1B-PAK6, POU3F3, ZNF157, SIRT4,
CDK5R1, NMBR, TAS2R7, HCN4, GABRA6, RPE65, OR7A17, MYH13, NCF4, MS4A2, KNL1, CBARP, DUSP21, LMTK2, MYT1L, POU4F3, GIPR, OR2J2, CSF3R, LY6G5C, PDHA2, CYLC2, MPIG6B, PCDHA10, MSI1,
PPP1R2C, IL26, HTR5A, KRT36, OPRL1, PREX2, KCNA10, NKX2-8, APOL5, CRYBA1, MYH15, FAABTP, SCN1B, SORBS1, CRYBB1, HTR3B, CHRNB1, ALX4, CABP5, TEC, ADAMTS20, CAPN6, TEX12, DCAF4, NPY2R,
ADRB1, GK2, LOC124906280, GBX2, DOT1L, ADGRG3, BCAN, CASP2, SVEP1, PTK2B, HIC1, SLITRK3, GALR1, GNRH1, SCNN1D, OPRD1, PLA2G2F, PLEKHH3, NPHP1, GAS7, MLLT11, ADAMTS7, CSGALNACT1, DNAJB5, IRAK4,
HDGFL3, ATP8B3, RBL1, ROM1, AFF2, PLEKHG5, GRIN2C, VENTX, ALX3, GPATCH2L, KRT37, RNF17, ZNF343, ADAM18, SRY, CPPED1, BNC1, PRAMEF13, CDY1, SPIN2A, DMRT1, CAPN11, APOBEC3F, UBA7, PFKFB4,
LGALS13, CCDC57, GCM1, HTR1B, RFX1, MYO3A, GABRQ, GRIK3, RFPL1, EMC10, SHOX, DRD4, VHL, CNGB1, CYTH4, AGRP, RGSL1, LRIT1, FFAR3, SEMG2, FZD8, S1PR2, OR3A1, PRDM12, INSL6,
EML3, A4GNT, KRT31, ADRA1D, AP4E1, SPATA31A3, TLX2, PAX8, CHMP6, MMP27, PDE1B, JPH2, CCIN, KIAA0408, RELB, CLDN9, NEURL1, MSH4, SHANK1, NR5A1, NECTIN1, CEBPD, SYNGR3, HOXB8, GRK1,
STON1-GTF2A1L, POU1F1, GALR2, CTAGE1, OMP, SP140, ZNF471, HEYL, GPR132, DOC2B, RAB11FIP2, GFER, ZNF80, PRKX, CNTN1, SLC25A31, NPY4R2, IL5RA, CHRNA6, HOXA6, CAMK4, DNAAF8, TESPA1, NEUROD2, ST8SIA5,
TSKS, ADRA1A, NEUROD1, ARHGEF9, SLC6A5, SLC6A7, CAMK1G, NEUROG2, TEX13B, CPT1A, ZNF407, GCM2, TRPM2, CDKL3, FGF22, TCP11, SIRT6, HPCAL4, ASIC4, SCN2A, ARR3, PKD1, ADGB, KHDC1L, KCNJ4,
HRH4, ZP2, CD180, NRIP2, SGCA, TSSK1B, TSSK2, NPBWR2, SERPINB13, RSU1, XPNPEP1, PSG2, NPAP1, TLR1, PRDM11, TEX13A, PF4V1, MCOLN1, S100A5, PCYT1B, TRPV4, LRRC3, PKDREJ, GPR162, PDYN,
ZNF221, MOGAT3, VN1R1, ARHGAP4, AMELX, POU6F2, ZNF557, CASS4, RBMXL2, TCEANC2, BBLN, KCNAB1, KLHL1, MELTF, HCRT, IMPG2, OR2W1, ASMT, SLC22A13, RAG1, KSR1, SLC8A2, TASL, EXOC6B, ADAM30,
MRTFA, COLQ, OR1E2, DOCK5, CCDC177, UCP3, B3GALT5, OPN1MW3, PRAF2, ZNF391, GUCY2F, WNT4, OR10J1, SOX2, MAFK, UCN, DEF6, KISS1, ZNF234, GP6, LPAR4, UNC93A, FBXO41, LCN1, MC2R,
SLC66A3, ZBTB7C, SYNE2, PRMT8, MKRN3, GDF9, BTNL2, INHBC, GUCY1A2, SLC2A4, KCNQ2, PARD6B, EBF2, CRYGA, SPICE1, NRXN2, ZFR2, H2BC11, THSD7A, SNRK, NR2E3, PSG11, MSTN, AFF3, KCNC1,
MTMR7, IL36R, PSORS1C1, DOP1B, LYZL6, BRS3, P2RX6, DPF3, KLHL21, CEP97, CHST8, RUNX2, CNTNAP3B, PRRG2, CHRNB4, ZNF506, SEC31B, PHAF1, TRABD, P4HTM, OXCT2, SYNE1, CPLANE2, EPHX3, PIK3R3,
PRSS22, HOXA2, NKX6-1, FOXB1, NGB, ZBTB7B, OR2H2, CNTLN, CDK6, ARMCX4, TAB1, SSTR5, ADM2, EIF5A2, MTNR1A, INPP4A, KRT32, ARPP21, CD79B, LOC124900193, PLCG2, ATXN3L, GAD2, SLC16A8, MLNR,
CDH8, MOK, TCP10L, NOL10, TIMP2, SPIB, LGI2, TIGD6, BAALC, PADI4, CEP135, GPR4, PURG, HPCA, B4GALNT1, KCNQ4, HAND2, TAAR5, NLRP1, FUT2, SYT5, CFAP43, CCDC28B, PRKACG, MCF2L2,
SLC2A5, ULBP2, SOX14, GRK4, PPP4R4, OR2B6, OPRM1, EVA1B, CAMK2A, CNTFR, HSD3B1, CHRNG, AKAP5, BMP15, TAS2R16, TRMT9B, CXCR1, PACC1, MAGEB4, FOXN1, CHRNA10, MPL, ANO10, CCKAR, NECAB2,
PCDH11X, FAM53B, IL4, C2CD2L, ACAD10, ATOH1, OCM2, MAP3K7CL, CHRNA4, OR10C1, CCDC9, KCNH1, NT5M, CBL, CCL24, TMOD2, KCNK13, CCDC33, VWA7, NFKBIB, UBQLN3, SYP, TAS2R10, TACR3, SYN1,
DOC2A, SYN3, OVOL3, EMX1, MAGEL2, KCNC4, PLA2G2E, VGLL1, MAGIX, EGR4, DAPP1, PPP1R3A, CLEC5A, CMKLR1, LHX5, FBXW10B, OR1A2, MAP4K2, PAPPA2, CALY, PPP1R37, NTRK1, GPR135, FOLR3, CSF2RB,
MDH2, SHCBP1L, SPTLC2, TAS2R4, SAMD14, HTR2C, RAVER2, NR1I3, SLC34A1, KIR3DL1, ADGRE5, LGALS14, PDGFB, BRME1, ENOX2, NTNG2, TNFRSF8, MAGEC3, FAAP20, CHRM2, PCDHA2, KCNE1, SCARF1, SCN1A, CAMTA2,
CSRNP3, ZNG1A, GUCY1B1, CHRM5, REM1, IL9, STAP2, GABRA4, KRT13, CARD14, CTC1, ZNF235, GNRHR, NRL, GABRA5, GFOD1, MTA2, DLGAP2, CYP21A2, FAM135A, CD200R1, SCN4A, OLFML2B, CACNA1E, KLF8,
ANP32D, NBEAL2, RASSF9, PKD2L2, MILR1, CRTAM, CPNE6, GNG13, HCN2, ZNF267, SARDH, KIR3DL3, HOXD3, ZIM2, TREML2, SMPDL3B, PDE10A, CCDC70, ARHGAP11A, GRM1, VIPR2, ULK1, HNF4G, CCDC92, ZNF254,
PPARA, AQP7, KCNQ3, LYL1, ROS1, KCND3, PCDHB1, KCNH4, OPA3, CDKL5, ADAM22, FRMPD4, PRND, LRRN2, SIGLEC8, ITGB3, VSX1, MMRN2, CACNG2, NHLH2, SEMA6B, PDE6H, MAMLD1, CACNA1B, HHLA1,
POU2F2, USP19, FAM20B, PTCH2, GNGT1, RNF32, CORT, PTGDR2, FFAR2, GABRB2, NR3C1, CD37, CYP2F1, EMILIN1, BCL2L14, ZNF81, TRPM6, TEP1, SPO11, PAX4, RIT2, GTF2IRD2B, EDA, PDE12, F2R,
IL36A, PRRG3, DDX25, SLC5A12, NHERF2, UTF1, CETN1, ASB4, LOC124903372, SLIT3, GFM1, FGF6, BBS7, KRT35, FCRLB, GUCY2D, KLHDC8A, CEBPE, IL12A, ACE2, HOXD13, PIH1D1, CFAP68, GABRA1, TNFRSF10D,
SLC1A6, ZNF674, GLRA3, CRHR2, DLK2, VPS50, SLC7A4, MEGF6, FKRP, CD93, ATP4A, HTR1F, GAS1, FOXO4, MAPK8IP3, TEX15, PDGFRB, TPSD1, LRCH1, GNAT2, MADCAM1, C2CD2, EPHA5, GALR3, ADAMTSL4,
ZNF35, NCR1, TMEM35A, ABCB8, GRIK1, ITGA9, LIPE, TMEM143, FOXH1, ALG12, NABP1, TMEM156, SLC5A4, PRDM10, OTUD7B, NR5A2, CDH12, BTG4, MCF2, MYOM1, TMPRSS11D, EFCAB6, HAVCR1, PDE6G, GJB5

Decreased expression (447):
CDC20, HERPUD1, GNAS, HSD17B11, PLEKHJ1, SLC7A5, PIK3R4, ACOT9, CD58, YTHDF1, PCNA, VAT1, CCDC85B, BDH1, GOLT1B, NLRP2B, TSEN2, FBXO7, TM9SF2, ZMIZ1, NCAPD2, TMEM50A, DFFA, PEG10, COG4,
MRPS16, DERA, KHDC4, DPH2, PRCP, CCNB1, ENOPH1, HACD3, LSM6, TRAPPC6A, RBM15B, DNAJB2, FOSL1, TLCD3A, TSPAN4, CDC25B, FABP5, ASCC3, THAP11, HSD17B10, STUB1, FAT1, LOC124907782, LGMN, GET1,
STMN1, IGF2BP2, EXOSC8, AKR7A2, ARFIP2, PECR, ARL6IP1, RPIA, TCEAL4, ITFG1, PLK1, NUP85, ABCF3, RIC8A, NEK7, RPN1, PSMF1, ZNF586, PUF60, CNDP2, MYBL2, IST1, PSRC1, MVP, G3BP1,
ZDHHC6, SLC35F2, STAMBP, KDM3A, CIAO2B, DUSP11, LPGAT1, ALG5, DDIT4, TRAK2, USP1, CEBPA, KIF2C, WASHC5, TRIP4, HDAC2, ALDOC, ADI1, MRPL17, ITGAE, AURKB, BNIP3L, RBM7, CMC2, COG7,
ZFP36, SLC35A1, NNT, SPRY2, NVL, DYNC1I2, STAM, LRRC40, ISOC1, ELAVL1, RBM14-RBM4, SH3D19, FAH, TWF2, UCHL3, TBC1D4, CHMP4B, CLPX, RAD21, SPCS1, LYPLA1-TCEA1, NCK1, YKT6, POMP, ANAPC1,
OXSR1, NFKBIA, CDK1, ECD, TALDO1, HMGN1, MNAT1, LSR, P4HA1, DUSP6, CKS1B, SLC25A32, TGDS, SAE1, AASDHPPT, MLPH, RNPEP, S100A4, PSMA1, CSE1L, IFNAR1, TIPARP, TMSB4X, MED4, TFG,
DNAJA2, PMPCA, AKAP8, FBXL12, TCEA2, USP6NL, CTNNAL1, ANXA5, COPB1, PROS1, HNRNPF, PSMD13, SNRPD3, POGK, TEX10, PTPN6, SLC67A1, ELOVL1, HDAC3, PTK7, CDC16, RALB, UFM1, TSPAN3, PPP1R26,
TP53BP2, NELFCD, ID2, PAAF1, HSPA5, NOL3, SMNDC1, CCND3, NCAPH, CDPF1, CHKA, PRKCD, NUP62, DONSON, ATMIN, PLEKHA5, SRFBP1, ALG8, SEC16A, SMC3, VPS35, DHX15, EMC8, BAG3, GABPB1,
SAP18, DPM1, EPS8L2, EIF2D, LRPAP1, SS18L2, BORA, LAS1L, CAPRIN2, MTFR1, RRM1, APOC1, TMEM39A, SPCS2, AZIN1, METTL9, NAP1L4, DTYMK, HSPH1, SDCBP, TSR2, ABCE1, TLE1, UCKL1, HSPA1B,
CLNS1A, RYK, NUP54, LSM3, CIAPIN1, MINDY3, ACLY, DPYSL2, TJP1, SRSF10, WAPL, DNTTIP2, CBFB, CDYL, TP53BP1, PANK2, PRPF38B, WDR6, LASP1, ADSL, GLRX2, SCRIB, TSKU, TXNDC5, RNF4,
ABCA5, SLC66A2, CASC3, RPP30, PTDSS1, SEPHS1, KPNA3, TOMM6, DDX47, USP13, NXN, FNBP1L, SLC20A1, ERBIN, MRTO4, DHX29, EIF6, CUTA, CHST7, PPIE, PPIH, GCC2, ZCCHC8, PHLDA3, LMAN2L,
UTP18, GMPPA, HP1BP3, PCID2, ITGB3BP, LAPTM4A, ANP32B, ENY2, SQSTM1, GFPT1, TRAM1, SEC61A1, NAE1, NUP98, G6PC3, CKLF-CMTM1, HS2ST1, KARS1, DEK, HNRNPDL, AHCYL1, TIMM23, POLR2G, MTDH, TOMM34,
DDTL, TUBB4B, TNPO1, TIMM10B, MED8, BUB1B, TPBG, DCPS, PSMA5, SNRPB, LGALS1, SPDEF, USP14, TMEM258, XRCC5, GAMT, NARS2, MYCBP, PNO1, UCK2, PTTG1IP, CTSC, RNF167, TMEM109, PTGES3,
SPG21, GNAI2, COPG1, P3H1, SMARCA5, TRAPPC4, VOPP1, EED, GTF2B, SREBF1, CASP7, FBXW4, PPP1R2, MPHOSPH6, GPR137B, DCAF16, KCTD14, PEX19, OSBPL9, PSMD10, MYO10, SSRP1, PPP1R3C, ZNHIT6, TGIF1,
CEPT1, NEMF, JUN, UBL3, NELFB, MTCH1, NPLOC4, TYRP1, UBE2E3, MIS18A, CFAP20, SEC61B, FBXL4, DHRS11, TAF11, DEGS1, GMPS, RALGDS, AKR1A1, CSNK2A2, PALB2, SERPINH1, FADS2, PTTG1, PFDN2,
GRPEL1, SMIM29, CAPN7, UCHL5, SNRNP40, NCOA4, ERBB2, TUBB2A, MORF4L2, CXADR, WTAP, HJURP, UBE2K, CEBPB, COL4A5, MUTYH, HAUS3, MAP4K4, SNX5, CSNK1E, POLR1D, FTH1, ZNF26, ZFYVE16, YIF1A,
COPZ1, NUP107, MTRR, ACY1, AGMAT, ARHGAP1, ACBD3, VTA1, CARS2, IGSF3, ESF1, CAP1, TTC4, VAMP3, TMED10, LDHD, AP1G1, HACD1, POLR2M, MED17, PDS5A, TSG101, MAP1LC3B, ALG11, TPRA1,
ORC3, HLA-A, RALY, COPS5, LAMTOR5, TSPAN6, STIP1, TUBG1, TMEM208, CDCA8, SNRPG, GAR1, APOE, CCT4, FNBP4, IKZF5, SSR3, DERL2, HIVEP1, SLC52A2, RFWD3, BCKDK

Gene set: CRCGN009_HEPG2_24H:D05
cyclohexylamine.hcl 2.51 um perturbation at 24 h in HEPG2 (Carcinogenome)
